Set: cebpa 22442349 pbmc lof human gpl570 gds4407
Species: Homo sapiens
Database: Enrichr library TF-LOF Expression from GEO
Study: GDS4407
Set type: genes differentially expressed after knockdown, knockout, mutation or overexpression of the named gene
Resource: http://www.ncbi.nlm.nih.gov/geo/

Up-regulated or higher (438):
1552829_AT, 1557705_A_AT, 1559410_AT, 207882_AT, 216475_AT, 217622_AT, 220436_AT, 228078_AT, 228623_AT, 237085_X_AT, 241906_AT, AA167563, AA195014, AA401256, AA528070, AA605145, AA626382, AA703346, AA827729, ABCB5, ABHD10, ABLIM2, ACVRL1, ADAM3A, AF075115,
AF085963, AF119847, AF119885, AF130075, AF147388, AF147411, AGAP3, AI016631, AI088104, AI218357, AI223854, AI263044, AI336842, AI356405, AI433468, AI476341, AI732083, AI808192, AI937390, AJ011598, AK000107, AK022413, AK023072, AK090676, AK095952,
AL045014, AL133110, AL157472, AL705707, AL832093, AL832567, ANGPTL2, ANKHD1-EIF4EBP3, APAF1, APOL4, ARHGAP33, ARHGEF19, ARL6IP1, ARR3, ASB4, ASXL3, ATP6AP1L, ATP6V1C2, AU144406, AU155091, AV652328, AV699637, AW015426, AW104578, AW119196,
AW182696, AW276866, AW300004, AW339812, AW594033, AZGP1P1, B3GNT4, BBLN, BC005095, BC007100, BC015429, BC019872, BC024156, BC028693, BC031969, BC034626, BC034912, BC037197, BC037379, BC037912, BC038964, BC039366, BC041342, BC041900, BC042080,
BC042523, BC042590, BC043293, BC043522, BCAN, BE242353, BEGAIN, BF439240, BF510265, BOLA2, BPIFB6, BRWD1-AS1, BTF3L4, BU633700, C20orf203, C5, CACNB1, CADPS, CALD1, CALHM1, CALM1, CAMK2N2, CAND1, CAPRIN1, CBLL2,
CCDC117, CCDC186, CCDC32, CD37, CD84, CDH2, CDH8, CDK8, CELA3A, CEP44, CHKA, CIB4, CLASP2, CLDN18, CPSF6, CPXM2, CSH2, CTCFL, CUL5, CX3CL1, CYP2A6, DAB2, DAZAP1, DDX17, DEFB106B,
DENND6B, DIP2C, DLC1, DLG2, DLGAP2, DNAH1, DNAH6, DNAJB4, DNAJC4, DPP6, DR1, DRC2, DTNA, EED, ELOA, EML2, ENSA, EPHA3, EPPK1, FAM184A, FAM21D, FAM234B, FASTKD2, FCRLA, FIBIN,
FOLH1, FRG1BP, FRMD6, FRYL, FUT6, GAB1, GARIN3, GBA2, GH1, GIGYF2, GLS, GORASP2, GOSR2, GPR15, GRAMD2B, GRAPL, GRB7, GREB1L, GRIN1, H1-10, H18218, HAGLR, HES5, HES7, HFE,
HHLA1, HIF3A, HIPK2, HIPK3, HLA-B, HLA-F, HLA-G, HLA-J, HOXA-AS2, HPGDS, HPX, IFT57, IGHD, IL21, INHBB, INKA2, INO80C, INSL3, IQCK, IQGAP3, IREB2, ISX, ITGA7, KANK2, KCNC1,
KCNG3, KDELR3, KDM2A, KLF12, KLK15, KLK4, KLK7, KRT37, KRT7, LARGE-AS1, LGALS13, LIN7C, LINC00208, LINC00485, LMF2, LOC100131347, LOC100190986, LOC100286921, LOC100505808, LOC100506288, LOC100506725, LOC100506895, LOC100508591, LOC151484, LOC283682,
LOC283788, LOC285547, LOC388820, LOC388906, LOC414300, LOC439951, LOC81691, LPAR1, LSM14A, LSMEM2, LTBP4, LYNX1, MAD2L2, MALAT1, MAP2K2, MAP3K11, MCAM, MCF2L, MDM4, MELTF, MESD, MGC20647, MIS18A, MKRN2, MLX,
MROH2B, MRPL35, MRPS35, MTBP, MTMR2, MTNR1A, MUC3A, MYO16, MYO1H, MYOZ3, N45228, NAP1L4, NEBL, NELFA, NFATC3, NFKBID, NLGN1, NPAS2, NPAS4, NRAP, NTNG1, OCA2, OFCC1, OGDH, OLFM2,
OR1J2, OR4D2, OTUB2, PABPC4, PAK1, PATE2, PCM1, PCMTD2, PDC, PDK1, PEA15, PEX16, PGR, PIAS2, PLA2G4D, PLEKHG2, PLK5, PLRG1, PLXNB1, POLH, POLR3C, PPP1R12A, PPWD1, PRAMEF12, PRDM10,
PRDM12, PRDM5, PRPF18, PRR5L, PSG6, PSMC3, PSMD10, PTP4A1, PTPRJ, PXT1, QSER1, R92192, RANBP3, RAPGEF5, RBM48, RCAN1, REC8, RELL2, RGS11, RHBDL3, RHOA, RIMKLA, RNF126, RNF207, RNGTT,
RPS10P7, RRP12, RSRC1, RTN4RL2, RYK, SCGB2A2, SCNN1G, SCUBE3, SEPTIN7, SERHL2, SERPINB3, SEZ6L, SHB, SLC12A3, SLC22A14, SLC25A28, SLC38A2, SLF1, SLIRP-OT1, SMARCA2, SMARCD1, SMG7, SNORA65, SNRPB, SNRPN,
SNX21, SNX25, SNX5, SPG11, SPIN2A, SPMAP2, SPRR2G, SQLE, SRC, SRCAP, SSPN, STOML1, STOML3, SULF1, SVIP, SYN2, SYNJ2, SZRD1, TACO1, TAGLN2, TAPT1, TAS2R1, TBL1XR1, TEX56P, THOC1,
THPO, TMED2, TMEM161B-DT, TP63, TPT1-AS1, TRBV7-3, TRIO, TRPC3, TRUB1, TSN, TSSK6, TTC12, TTC6, TTTY11, U64494, U79293, U82303, UBE2N, UBFD1, UCP3, UEVLD, UGT3A1, UNC5A, USP2, VASH2,
VIRMA, XDH, XPC, XPO4, ZCCHC7, ZDHHC19, ZFPL1, ZIC4, ZMAT3, ZNF316, ZNF540, ZNF585B, ZNF875
